# Paclitaxel_COLO 205

Organism: Homo sapiens
Source: Harmonizome dataset Tahoe Therapeutics Tahoe 100M Perturbation Atlas
Set type: drug perturbation
Association: gene-drug perturbation associations by differential expression of gene following drug perturbation
Measurement: gene expression by RNA-seq

Paclitaxel perturbation in COLO 205 cell line (Tahoe Therapeutics)

Increased expression (100):
RNF213 EXT1 GCLC INTS6 MACC1 ERN1 VCL DST LMO7 IFIT2 KYNU EPSTI1 PARP14 MX1 RIGI IFIT3 DDX60L DNAJC15 SP100 NFAT5 ZSWIM6 N4BP2L2 LURAP1L DUSP16 HKDC1
CATSPERB ELOF1 PLSCR2 GULP1 VMP1 MUC13 RABGAP1L TJP1 PDZD8 BTBD9 AKAP13 MX2 PCCA LYZ ALCAM STAT1 SIK3 ZNF292 FNIP2 SPTBN1 LPP ETV6 FNDC3A DNAJC3 ARHGEF38
EPS8 JAK1 NAALADL2 ZBTB20 CTNNA1 MYO5B MUC20 MYO1E RSAD2 FNIP1 TOX3 UBAP2 RBM47 SERINC5 FZR1 TRIM2 PHF3 SYT1 SIPA1L2 MECOM OCLN OAS3 PLSCR1 IFIT1 IFIH1
PTPRK LYN TUFT1 ITGB8 NABP1 SCD AGAP1 POF1B DUSP10 PHACTR4 JUN OAS1 CLOCK ARHGAP26 MTUS1 SLC2A12 RAD51B MAP4K3 NSMCE2 INPP4B WARS1 HSPA9 ZNFX1 SLC20A2 FNDC3B

Decreased expression (100):
- ZMYND8 (zinc finger MYND-type containing 8)
- CHST11 (carbohydrate sulfotransferase 11)
- HSP90B1 (heat shock protein 90 beta family member 1)
- B2M (beta-2-microglobulin)
- ITGA6 (integrin subunit alpha 6)
- EZR (ezrin)
- TXNIP (thioredoxin interacting protein)
- P4HA1 (prolyl 4-hydroxylase subunit alpha 1)
- PTBP3 (polypyrimidine tract binding protein 3)
- ABHD2 (abhydrolase domain containing 2, acylglycerol lipase)
- EGR1 (early growth response 1)
- EFNB2 (ephrin B2)
- LRCH1 (leucine rich repeats and calponin homology domain containing 1)
- ATP2C2 (ATPase secretory pathway Ca2+ transporting 2)
- GAPDH (glyceraldehyde-3-phosphate dehydrogenase)
- TPT1 (tumor protein, translationally-controlled 1)
- YWHAZ (tyrosine 3-monooxygenase/tryptophan 5-monooxygenase activation protein zeta)
- RNF149 (ring finger protein 149)
- ASPH (aspartate beta-hydroxylase)
- FOS (Fos proto-oncogene, AP-1 transcription factor subunit)
- NDRG1 (N-myc downstream regulated 1)
- H1-0 (H1.0 linker histone)
- MAML2 (mastermind like transcriptional coactivator 2)
- RUNX1 (RUNX family transcription factor 1)
- MAP3K5 (mitogen-activated protein kinase kinase kinase 5)
- SPATA13 (spermatogenesis associated 13)
- TMPRSS4 (transmembrane serine protease 4)
- CD46 (CD46 molecule)
- ERRFI1 (ERBB receptor feedback inhibitor 1)
- PDIA3 (protein disulfide isomerase family A member 3)
- RHOBTB3 (Rho related BTB domain containing 3)
- WDR45B (WD repeat domain 45B)
- SEMA4B (semaphorin 4B)
- TRERF1 (transcriptional regulating factor 1)
- AFF1 (ALF transcription elongation factor 1)
- ATP1B1 (ATPase Na+/K+ transporting subunit beta 1)
- NEDD9 (neural precursor cell expressed, developmentally down-regulated 9)
- HSPA5 (heat shock protein family A (Hsp70) member 5)
- ATP11A (ATPase phospholipid transporting 11A)
- PABPC1 (poly(A) binding protein cytoplasmic 1)
- GRK3 (G protein-coupled receptor kinase 3)
- ESYT2 (extended synaptotagmin 2)
- BCLAF1 (BCL2 associated transcription factor 1)
- ENO1 (enolase 1)
- PGK1 (phosphoglycerate kinase 1)
- S100A10 (S100 calcium binding protein A10)
- BAIAP2L1 (BAR/IMD domain containing adaptor protein 2 like 1)
- SPRED1 (sprouty related EVH1 domain containing 1)
- MEIS2 (Meis homeobox 2)
- ABLIM1 (actin binding LIM protein 1)
- ERO1A (endoplasmic reticulum oxidoreductase 1 alpha)
- HLA-B (major histocompatibility complex, class I, B)
- TOP2A (DNA topoisomerase II alpha)
- PTMA (prothymosin alpha)
- LOC102724023 (glutamine amidotransferase class 1 domain containing 3B)
- LRRFIP1 (LRR binding FLII interacting protein 1)
- PTPN12 (protein tyrosine phosphatase non-receptor type 12)
- IQGAP1 (IQ motif containing GTPase activating protein 1)
- CTNNB1 (catenin beta 1)
- TSC22D1 (TSC22 domain family member 1)
- YBX3 (Y-box binding protein 3)
- RBPJ (recombination signal binding protein for immunoglobulin kappa J region)
- ATP1A4 (ATPase Na+/K+ transporting subunit alpha 4)
- P4HB (prolyl 4-hydroxylase subunit beta)
- ZKSCAN1 (zinc finger with KRAB and SCAN domains 1)
- UBR2 (ubiquitin protein ligase E3 component n-recognin 2)
- SORBS1 (sorbin and SH3 domain containing 1)
- CMPK1 (cytidine/uridine monophosphate kinase 1)
- HCN1 (hyperpolarization activated cyclic nucleotide gated potassium channel 1)
- PTEN (phosphatase and tensin homolog)
- S100A6 (S100 calcium binding protein A6)
- ARHGAP32 (Rho GTPase activating protein 32)
- NKD1 (NKD inhibitor of Wnt signaling pathway 1)
- CCNL1 (cyclin L1)
- PKM (pyruvate kinase M1/2)
- NCOR1 (nuclear receptor corepressor 1)
- TJP2 (tight junction protein 2)
- RFX2 (regulatory factor X2)
- TIPARP (TCDD inducible poly(ADP-ribose) polymerase)
- CEMIP (cell migration inducing hyaluronidase 1)
- GNAS (GNAS complex locus)
- C6orf132 (chromosome 6 open reading frame 132)
- ZMYM2 (zinc finger MYM-type containing 2)
- PHLDA1 (pleckstrin homology like domain family A member 1)
- CDCP1 (CUB domain containing protein 1)
- NUCKS1 (nuclear casein kinase and cyclin dependent kinase substrate 1)
- UBAC2 (UBA domain containing 2)
- SPRED2 (sprouty related EVH1 domain containing 2)
- DYNC2I1 (dynein 2 intermediate chain 1)
- EPHB2 (EPH receptor B2)
- BMP4 (bone morphogenetic protein 4)
- LOC112694756 (uncharaterized LOC112694756)
- IRS2 (insulin receptor substrate 2)
- SDC4 (syndecan 4)
- MT2A (metallothionein 2A)
- ARHGAP12 (Rho GTPase activating protein 12)
- ZNF395 (zinc finger protein 395)
- AHI1 (Abelson helper integration site 1)
- IL20RA (interleukin 20 receptor subunit alpha)
- SLC38A1 (solute carrier family 38 member 1)
